SLPI
Homo sapiens, Harmonizome dataset LINCS L1000 CMAP CRISPR Knockout Consensus Signatures

secretory leukocyte peptidase inhibitor. This gene encodes a secreted inhibitor which protects epithelial tissues from serine proteases. It is found in various secretions including seminal plasma, cervical mucus, and bronchial secretions, and has affinity for trypsin, leukocyte elastase, and cathepsin G. Its inhibitory effect contributes to the immune response by protecting epithelial surfaces from attack by endogenous proteolytic enzymes. This antimicrobial protein has antibacterial, antifungal and antiviral activity. [provided by RefSeq, Nov 2014] (NCBI Entrez Gene Database, 6590)

Link: https://ncbi.nlm.nih.gov/gene/6590
Set type: gene perturbation
Association: gene-gene associations by differential expression of gene A following perturbation of gene B
Measurement: gene expression by L1000 assay

Increased expression (250):
GAPDH, DNMT3A, LCN2, LAMP3, MRPS16, SLPI, SELL, LTF, CSGALNACT1, MYBPC1, ANXA3, CEACAM6, TM4SF1, SERPINB9, SLC6A14, HBB, ODC1, S100A12, AQP3, CYP4B1, SLC1A1, S100A9, CXCL5, FOLR1, SMARCA1,
RPS26, ALOX5, LTA4H, TACSTD2, GPX7, BIRC3, AKAP7, MLF1, ATF3, TNFSF10, CSRP3, F2RL1, CCND2, S100P, RNF144A, ICAM2, MAL, SCEL, CYBRD1, ACP5, TNNC1, CTSH, AQP4, PLSCR1, ALDH1A2,
FABP7, FGF13, CARMIL1, MMP7, SFTPD, CXCL8, CASP10, SORL1, HACD1, IFI30, VCAN, EGFL6, PDZK1IP1, WFDC2, MPO, PRKCH, PDE4B, CETN2, ACP3, CCT4, PIP5K1B, PRPF4, FOXG1, CXCL13, C1orf115,
ADRA2A, STEAP1, LY75, TSPYL5, PHB2, GM2A, RPL29, HERC5, PAK1, ACTA1, FOSL2, RPN2, MPP1, LBH, SPTSSA, MALL, CLDN10, LY6D, SERPINB6, SPINT2, MAGED1, PI3, PLBD1, KYNU, CD59,
S100A10, DEFA4, DLK1, HOMER1, TEAD4, COBL, SLC15A2, TMEM135, TCIM, SCGB1A1, BTG3, SGCB, ANOS1, SFTPB, LAPTM4B, RPS5, TREM1, SFTPA2, HSD17B12, PON3, ARPC5, ACTA2, ARID4A, ACE2, GALNT3,
COX6B1, CCK, ITK, GPN1, SF3B5, DAZAP2, RYR1, HSPA8, CREM, AGR2, CHCHD2, ALAS2, IFITM1, GPM6B, MAGEA3, CFLAR, LACTB2, RPL35, FKBP11, TARP, VAMP8, ATRAID, NCF2, WT1, MSLN,
ALDH3B2, NFATC3, ADPRM, RAD51AP1, NME4, CEACAM8, MARCHF8, SERPINB4, POLR2G, NCOA4, SLC4A1, QPCT, ERGIC3, HOPX, SLC2A5, PLGRKT, TPK1, WIF1, GCHFR, CRIPT, LMO2, TMEM38B, GYG1, KLHL23, TTN,
NSG1, ALDH1A3, GSTP1, ALDH3B1, EMX2, MGP, EAPP, IL15, ADCY3, VAMP5, BAG2, TSC22D1, CEP15, TNFAIP3, RRAGD, DAPK1, MSMO1, TPD52L1, TIMM8B, TMEM258, TADA2A, KRT7, COX7A2L, ACP1, LGSN,
PFDN5, POLG2, UQCR10, YPEL5, ZNF165, SLC7A7, MS4A3, ADD3, DNAJC12, SLN, RHOT1, DAXX, FDXR, DMAC2L, ANKRD49, GFUS, ANXA11, VAPB, MYH3, MAGEB2, ARL4A, POLR2D, PRKD3, SKIC8, JPT1,
NIBAN1, E2F6, SERHL2, GSPT2, GALC, NHP2, NLRP2, GCA, COQ2, PTPN6, NCOA1, PSMA6, MYOZ2, PIGP, MSRB2, PBX1, GEMIN6, TP53I3, ZNF184, COCH, GABARAPL2, RHCG, DNAJC9, MAGEA11, NPC2

Decreased expression (250):
CASP2, TM9SF3, NVL, EIF5A, IPO13, SCGB2A1, MMP1, ATP8B1, USP7, DEGS1, MBL2, KANK1, FBXW12, IGFBP5, ADM, TIMP3, PTPRN2, ZNF160, SLC38A1, SCD5, SLC26A2, HNRNPL, PEG10, APOD, ABCA2,
HAUS2, CA12, LYN, PRR11, CXCL14, ZNF721, PTCH1, FASN, JMJD6, GREM1, NEAT1, PERP, F3, TIMM22, KIF5B, KRT23, MGLL, SLC35D1, FOXF1, PRKAR2B, SNAI2, TMEM259, ZNF91, LY6E, PLOD2,
CGA, NPIPB3, PLEKHM1, BRD2, BEX1, LAMB1, AGAP1, G0S2, DYNC1LI2, A2M, NDRG1, FADS3, SLC20A1, ANKRD11, RCAN2, ACKR3, SCGB1D2, RGS16, LGALS4, ZNF611, VAV3, ADCY9, OPHN1, PIGR, THBS1,
MTCL1, SWAP70, TGFBR3, GOLGA8A, PLS3, BLNK, CTBP2, CTSD, MTA1, REEP1, SLC12A2, PFKL, TFF3, SAFB2, SPINK1, SCGB2A2, PBX3, MYOF, MBD1, SUPV3L1, SLC7A5, GADD45A, MEN1, STK10, ZZEF1,
ZBTB38, EIF2S3, ZNF264, PLXND1, ZMYND8, CAPN15, RABEP2, PLXNA1, IFI6, RHOBTB3, FAM13B, PDCD4, OGT, SPOCK1, PCDH9, RGS5, BASP1, HMGCS2, ANGPTL2, PLPP2, BRD4, HNRNPH1, GBE1, PDPK1, DNMT1,
STEAP3, SNX7, ABCA8, FTH1, HIP1R, CPSF1, SCAMP4, L1CAM, VEGFA, USP3, BBX, ADH1C, SPRY2, SDC2, TNPO2, FCGBP, KHDRBS3, EHD2, SERPINB2, LAMP5, DGKZ, COL9A3, ADAMDEC1, UAP1L1, INSM1,
DIP2A, SEC14L1, PTK2B, TMPRSS4, STK38, NAPA, CBX1, AOC1, PLIN1, MCAM, KIAA0930, CX3CR1, NRCAM, NFASC, TPD52, CA2, MEST, ENAH, FGL2, CAMK2N1, DYNLL1, POLR1B, MAPK8IP3, ADH1B, NUP210,
RUFY3, UBR5, SDC1, EXT1, PHLDA2, ACTN4, NOTCH1, ADCY1, AMIGO2, CHP1, ZNF395, DUSP1, LRP8, ACIN1, SPRY4, TLN1, SHB, PLXNC1, TRIO, BCAT2, RAD21, ZNF665, HMGB2, PIEZO2, SLC25A1,
DAB2, SCARB2, ADAM9, SPINK2, PLXNB2, NELL1, PPP1R1A, TMEM176B, GPNMB, FNDC3B, PAPSS2, LONP2, TRABD, NAV2, SEPTIN8, NACAD, NUTF2, GRAMD4, JAG2, SNTB2, WFDC1, LGALS3BP, HNRNPK, MGAT4B, NBPF10,
COL6A2, CEPT1, SLC2A6, LOXL2, TOX3, PCK1, SLC38A2, CNOT3, AQP8, FN1, SCUBE2, VAC14, EMC2, ZNF580, SPON2, GTF2H3, WSB1, TXNIP, CITED1, SLC52A2, HOXC10, RRBP1, AEBP1, GTF3C1, ASAP2
